Organism: Homo sapiens
Source: Enrichr library LINCS L1000 Chem Pert
Set type: genes differentially expressed after treatment with a drug or compound
Resource: https://clue.io/

Up-regulated or higher (149):
ACTG1 ACTN1 ADAMTS7 AGL AIRIM AKR1B1 ALDH7A1 AMDHD2 ANGPT2 ANXA4 APOC1 AQP1 ARFGAP1 ARHGAP33 ARHGAP35 ARHGEF3 ARID5B ART1 ATAD3A ATP2B1 ATP2B3 ATP6V1C1 ATPAF2 ATXN10 AURKA
B3GALNT1 BAG4 BAIAP2 BAP1 BCL7C BCLAF1 BHLHE40 C11orf71 C1orf116 C1orf54 CACNG4 CACNG5 CALU CAPN10 CARMIL1 CAT CCDC59 CCDC6 CCL25 CCND2 CCR9 CD44 CDC14A CDK11A CENPF
CEP104 CERS4 CHD8 CLDN7 COPZ2 CRISP1 DCAF4 DCP2 DGKA DKK3 DNAAF2 DSTN DYRK2 DYSF ECH1 EI24 ELAC2 ELF5 EN1 ERAP1 F7 FAM149B1 FAM153A FAM174C FDFT1
FER FGF13 FGF6 FLOT1 FRY FZD8 GABBR2 GALNS GARRE1 GIN1 GJA9 GLP2R GLRA3 GNA15 GPC1 GPR107 GRIN2A GZMA H2BC4 HEG1 HEMK1 HFE HIP1R HLA-C HLF
HNF4G HOMER2 HOPX HOXA10 HSF1 HTATSF1 IL13RA1 INKA2 ITGBL1 JPT2 KANSL2 KCNK1 KIF5C KLHL21 LEPR LIPA LPCAT4 NABP1 NALF1 NFIB NOS3 NOX4 NPRL3 NR1H2 ODR4
P4HA2 PHKB PLK1 PRCP PWP1 RAB3GAP2 RAC2 RAD50 REG1CP RHOV RNF167 SLC35A1 SOS2 SYK SZRD1 TAF1A TBXA2R TCERG1 TCF3 TLCD3A UBQLN2 UTP14A VCAN XPO7

Down-regulated or lower (103):
CROCC ADO PLEKHM1 DNAJC7 CSF2RA AOPEP CRK CCS ZWINT HRH4 STAT5B NTRK2 WASHC3 PTGDR NGRN SBSPON LINC01565 APOA1 BDH1 RPL39L HOXD10 CASK LIG1 CHD3 PDGFRA
CUL3 AGGF1 HLA-DMA RUVBL1 ACAA1 AP3S2 MACF1 DIAPH1 NT5DC2 CALR BRD3OS DAB1 GRID2 ATP5MG IFT122 DOC2B MELK AKAP9 FAM174B H2BC8 EML3 CTSD CUL9 SPATA7 CRYBB1
ING1 AFF1 IGHM COPB2 PPBP GTF2IRD1 HMG20B TMEM94 FKBP1A DSP EBP KIF14 ANO10 LINC00574 HMGN5 HSP90B1 ELK4 FH RFX5 ADAMTS2 AGPAT2 G3BP2 PTK2 VCAN HEPH
INF2 HSPH1 FAM222B ELP4 BMP1 ZWILCH CPD CASP3 CENPC HBS1L IGF2R CETP CHST3 EGFR OSER1 HFE AJAP1 CRISP3 DNAJB1 ZXDB GTF3A DBR1 GPER1 FRS2 CREB1
CACFD1 FAM135A CNOT4

Set: CPC007 A375 6H-emetine hydrochloride-10.0
